Gene list: GSE57871 1 V 10 VORINOSTAT HUMAN
Species: Homo sapiens
Database: Enrichr library RummaGEO DrugPerturbations 2025
Study: GSE57871
Set type: genes differentially expressed after treatment with a drug or compound
Resource: https://rummageo.com/

Up-regulated or higher (826):
A4GALT, ABCA1, ABCB9, ABHD2, ABHD6, ABTB2, ACSL1, ACSL3, AFAP1, AFTPH, AGFG2, AKTIP, ALAD, ALAS1, AMOTL1, ANGPTL4, ANKRD22, ANKRD42, ANO5, APAF1, APH1B, APOL3, ARHGAP18, ARHGAP27, ARHGAP9,
ARHGEF18, ARHGEF26, ARHGEF3, ARID5A, ARK2N, ARL13B, ARL4D, ARL6, ARL8B, ASB6, ASB7, ASPHD2, ATF3, ATG101, ATOSB, ATP8B1, AVPI1, B3GNT2, B3GNT3, B3GNT6, BAHD1, BAIAP2, BAMBI, BBS12, BCL10,
BCL2L11, BCL6, BDKRB2, BICD2, BIN1, BIRC3, BMAL1, BMERB1, BMF, BRD3OS, C19orf47, C1GALT1, C1orf116, C1orf21, C1orf52, C2CD2L, C6orf47, C9orf72, CABLES2, CACTIN, CACUL1, CAMK2G, CAMSAP3, CARD19, CARHSP1,
CARMIL2, CASP9, CASTOR2, CASZ1, CBX2, CBX4, CCDC110, CCDC112, CCDC126, CCDC186, CCDC28A, CCDC68, CCDC82, CCDC85C, CCN2, CCN3, CCND3, CCNG2, CCNYL1, CD274, CD46, CDC42EP2, CDC42EP3, CDC42SE2, CDIP1,
CDIPT, CDK5R2, CDK7, CDKL5, CDKN1C, CDKN2D, CDPF1, CEBPB, CEP89, CEP95, CGRRF1, CHAD, CHEK2, CHKA, CHRM4, CHST12, CIRSR, CITED1, CLASP1, CLBA1, CLDN4, CNOT12, CORO1A, CORO1C, CORO2A,
CPEB3, CPEB4, CRIPTO, CRISPLD2, CRNKL1, CRTAC1, CRY1, CRYBG2, CTTNBP2NL, CXCR4, CYB5R1, CYLD, CYTH1, CYTH3, DAAM1, DACT3, DAPK3, DCPH1, DDIT4, DDIT4L, DENND2C, DENND3, DENND4A, DEPP1, DEPTOR,
DHX57, DIPK1A, DIS3, DIXDC1, DLL4, DMXL1, DNAJB1, DNAJB11, DNAJB5, DNAJC21, DNAJC5, DNAJC6, DNAL1, DOK4, DPF1, DPF3, DRAXIN, DRC11, DSE, DUSP10, DUSP12, DUSP14, DUSP5, DYRK3, EDA,
EEPD1, EFNA3, EFNB1, EFNB2, EHD1, EHD4, EIF2AK3, EIF5A2, ELF3, ELMO2, ELOF1, ELOVL3, ENO2, ENPP5, EPAS1, EPB41L4B, EPB41L5, EPHB3, EPOR, EPPK1, ERBB3, ERG28, ERO1B, ESAM, ESS2,
ETNK2, ETV3, ETV5, EVI5, EXPH5, EXTL2, EXTL3, EYA1, FAM107B, FAM117A, FAM131A, FAM167A, FAM222A, FAM241A, FAM43A, FAM53C, FAM76A, FARP2, FBXL18, FBXO32, FBXO33, FBXO44, FCRL5, FERMT2, FGD4,
FGD6, FGF18, FGFR3, FHIP1A, FHIP1B, FICD, FLYWCH1, FN3KRP, FNBP1L, FNIP2, FOS, FOXO3, FOXO6, FRMD4B, FRMD6, FRMD8, FRRS1, FSCN1, FYN, FZD4, FZD5, GADD45B, GAN, GAREM1, GCLC,
GCNT1, GDAP2, GDE1, GDPGP1, GFOD1, GIT1, GJA3, GKAP1, GMNN, GMPR, GOLGA7, GOLGB1, GPATCH11, GPD1L, GPN3, GPR137B, GPR155, GPR157, GPRC5B, GRB2, GRHL1, GRK5, GSKIP, GTF2B, GZF1,
HAPLN3, HAUS3, HBEGF, HDIP1, HEATR5B, HECA, HERC1, HES2, HEY1, HEY2, HINFP, HIVEP2, HMGCR, HMGCS1, HPCAL1, HS6ST1, HSD17B4, HSDL1, HYCC1, HYCC2, IER2, IER5, IFIT1, IFNAR2, IFT20,
IFT22, IFT56, IGFBP5, IGSF8, IL1RAP, IL6R, INAFM2, ING1, INIP, INPP5K, INSR, IQCJ-SCHIP1, IQUB, IRF6, ITGA5, ITPK1, ITPKA, ITPRIP, JARID2, JAZF1, KBTBD8, KCNH2, KCNMB4, KCNS3, KCTD11,
KCTD21, KCTD6, KDM5B, KDSR, KHK, KIF1B, KIF21B, KIF3A, KIF3C, KIN, KLF4, KLF5, KLF9, KLHDC10, KLHL20, KLHL25, KLHL7, KSR1, LACTB, LCA5, LGR4, LHX4, LIFR, LIPG, LIPH,
LMTK3, LNX2, LRRC1, LRRC3, LRRFIP2, LUZP1, LYPD3, LYSMD4, LYST, LZTFL1, MACO1, MAP1LC3B, MAP2K1, MAP2K3, MAP3K3, MAP3K8, MAPK14, MAPK8IP1, MARCHF3, MATCAP1, MATCAP2, MAX, MCOLN2, MEAK7, MED20,
MED29, MEGF10, MEGF9, MEOX1, METAP1, METRNL, MGAT4A, MICA, MICB, MICOS10-NBL1, MIDEAS, MIDN, MIMS1, MISP3, MITF, MKNK1, MKNK2, MMAB, MMD, MMP15, MOB3A, MOB3B, MOK, MOSPD2, MPP2,
MPV17L2, MPZL1, MRTFA, MSANTD4, MSRB1, MSX2, MTMR14, MTMR6, MTSS1, MTURN, MVP, MXD1, MXI1, MYADM, MYBL1, MYCL, MYLIP, MYORG, MYZAP, NAB1, NATD1, NBPF1, NCEH1, NCKAP5L, NCOA3,
NDRG1, NECAP1, NECTIN2, NEDD4L, NEDD9, NEURL1B, NEURL3, NFATC2, NHERF1, NHERF2, NIPAL3, NKIRAS2, NKX3-1, NKX6-1, NLRP5, NOTCH3, NPAT, NPC1, NPPC, NR4A1, NR4A2, NR4A3, NRTN, NSMF, NUDT19,
NUMB, NXF1, NXPE3, OASL, ONECUT2, ORC4, ORMDL3, OSBPL2, OSBPL6, OSER1, OSGIN2, OSR2, OTULINL, OXR1, OXSR1, P2RY2, PACSIN2, PAG1, PALM3, PAQR4, PARD6A, PARD6G, PCDH1, PCYOX1, PCYT2,
PDGFRL, PDK4, PDLIM3, PDPK1, PEAK1, PEDS1, PELI1, PELI2, PELI3, PFKFB4, PGBD1, PGM2L1, PGPEP1, PHETA1, PHF10, PI4K2A, PIGU, PIK3C3, PIK3R1, PIKFYVE, PIM2, PIP4P2, PIP5K1C, PITHD1, PITX3,
PJA2, PKP2, PLA2G15, PLAG1, PLEKHA7, PLEKHG1, PLEKHG6, PLEKHH2, PLEKHM1, PLEKHM3, PLEKHO2, PLIN3, PLK3, PLPP1, PLPP3, PLPPR4, PLSCR1, PMEPA1, PMM1, POGLUT2, POLG2, PPARA, PPARD, PPARGC1A, PPFIA1,
PPFIA3, PPP2R5B, PPY, PRADC1, PRAG1, PRKAB2, PRKCH, PRKD2, PRPF18, PRRG1, PRSS23, PRSS35, PRSS8, PSEN1, PSG5, PTGER4, PTGES, PTHLH, PTPN1, PTTG1IP, PXK, PXMP2, RAB11FIP1, RAB11FIP4, RAB18,
RAB30, RAB36, RAB3A, RAB3D, RAB40B, RAB43, RAB5C, RAB8B, RAET1G, RALB, RAP2A, RAPGEF2, RAPGEF5, RASD2, RASSF3, RASSF8, RBBP5, RBM20, RCAN1, RELL1, RETREG3, RFLNB, RGS14, RGS17, RGS2,
RGS9BP, RHEBL1, RHOB, RHOBTB2, RHOF, RHOU, RHPN2, RILPL2, RIOK3, RIPK4, RMC1, RMDN3, RNASEH2A, RNF103, RNF122, RNF13, RNF144B, RNF152, RNF182, RNF223, RNF24, RNF41, RPS6KA1, RPS6KA5, RRAGD,
RRM2B, RTN2, RUBCN, RYBP, SAMTOR, SAP30, SAR1A, SASH1, SATB1, SCG2, SDC4, SDE2, SEC14L1, SEC14L2, SECISBP2L, SECTM1, SENP2, SEPTIN3, SERAC1, SERPINB5, SERPINB9, SERPINE1, SERTAD2, SERTAD3, SETD3,
SFXN3, SGK1, SGMS1, SGTB, SH2B3, SH2D3C, SH3PXD2B, SHOC2, SIPA1, SIRAL1, SIRT7, SKIL, SLC16A6, SLC19A2, SLC24A4, SLC25A44, SLC30A1, SLC30A3, SLC30A4, SLC31A1, SLC31A2, SLC35A3, SLC35E4, SLC38A12, SLC38A3,
SLC41A2, SLC45A1, SLC5A10, SLC66A2, SLC9A7, SMAP2, SMIM10L2B, SMOX, SNAI2, SNAI3, SNAPC2, SNN, SNPH, SOAT1, SOD2, SOWAHB, SPAM1, SPATA13, SPATA7, SPECC1, SPINT1, SPNS2, SPSB1, SPSB3, SPTY2D1,
SRPK2, ST14, ST3GAL1, ST3GAL2, ST3GAL5, STAM, STARD4, STARD5, STIMATE, STK17A, STK17B, STK4, STOX2, STX11, STX2, STX3, SUCO, SUOX, SUPT4H1, SUSD6, SWAP70, SYNGR3, SYNJ1, TAC4, TANC1,
TAOK3, TBC1D10A, TBC1D2, TBCCD1, TBPL1, TCAF2, TCF7, TCP11L2, TENT4B, TENT5B, TENT5C, TESK2, TEX19, TEX2, TFAP2C, TFEB, TGFBR3, THEMIS2, THRA, TIGAR, TINCR, TIPARP, TIPE1, TJP3, TLCD4,
TM2D2, TMCC2, TMCC3, TMEM120B, TMEM151A, TMEM184C, TMEM198, TMEM41B, TNFAIP3, TNFAIP8, TNFRSF11A, TNFRSF19, TNFSF9, TNS1, TNS4, TOB1, TOR1B, TOX2, TOX4, TPMT, TPPP, TPRG1L, TPRN, TPST2, TRAFD1,
TRAM2, TRIM15, TRIM23, TRIM3, TRIM36, TRIM62, TRNP1, TSPAN15, TSPAN33, TTBK2, TUBA4A, TUBB2A, TUBB4A, TUFT1, TULP3, TWSG1, TXNDC12, UAP1L1, UBE2A, UBTD1, UBXN1, UBXN7, ULBP2, UNC5B, UPP1,
USP17L2, USP30, USP38, USP43, USP53, VASN, VASP, VCF1, VDR, VGLL3, VMP1, VSIG1, VWA1, VWA3B, WDFY2, WDR47, WDR86, WDR91, WFS1, WIPI1, WRAP53, YKT6, YPEL5, ZBTB42, ZBTB46,
ZCCHC24, ZDHHC9, ZER1, ZFP36, ZFYVE1, ZFYVE28, ZHX1, ZKSCAN5, ZMIZ1, ZNF277, ZNF324, ZNF365, ZNF367, ZNF394, ZNF488, ZNF503, ZNF516, ZNF555, ZNF620, ZNF703, ZNF761, ZNF77, ZNF81, ZNF821, ZSCAN16,
ZSWIM6

Down-regulated or lower (1641):
TMEM18, KDM8, DBR1, SWSAP1, MTMR2, KAT7, MIURF, SREK1, TPX2, ZNF316, RABEPK, RPAP2, ABCB10, ZBTB1, IRS1, PPP4R2, NHEJ1, RPP25L, MLKL, GNB1, WDR81, TNPO2, TRIR, GPBP1, RELA,
SMAD1, NCDN, HNRNPA0, SMARCD1, SOCS6, ZNF565, ATP13A1, FBRSL1, EIF2S2, VDAC1, PRC1, MICALL1, KHSRP, SEMA4C, MRPL37, KCMF1, ST6GAL1, BEND3, PEX14, HOXB8, B3GALNT1, FAM217B, PSMD10, AAR2, TUBB6,
GANC, ENTR1, YWHAE, SLC71A1, LSM2, AAAS, EIF3A, INTS14, UBE2D4, SIRT1, ATIC, RBMX, MRM3, ITFG2, UTP23, SRSF10, NLE1, NSD1, CPNE1, ADORA2B, ARHGDIA, GTF2IRD2B, TBC1D30, PSMB5, PPIF,
CCDC51, AK6, TMEM33, YDJC, PHLDB2, RPL7A, KAT5, CASP8, TASOR, LRCH3, BPTF, WDR43, ZNF33A, PPP2R2A, TADA1, UNG, MRPL17, LETMD1, AKAP8, DNAAF5, IQANK1, CNOT2, MCIDAS, RBAK-RBAKDN, SUV39H1,
DEDD, PPP1R8, YME1L1, CCT6A, NOB1, DAZAP2, KCNK5, C8orf33, DCLRE1A, RGS19, JADE2, HUS1, TACR1, CAND1, WDR3, AFG2B, ZFP64, QRSL1, FIP1L1, ATP2A2, PSMA6, CNOT3, UQCC6, METTL8, CCT3,
PRKACB, FOXJ2, PSMC5, RHNO1, CCDC22, MCM9, DCP1A, CDV3, SMIM15, ARHGAP1, RPL15, DAXX, NR2F2, CNOT9, RBM26, HOXA9, OPA3, MKKS, UTP25, TRA2B, PUM2, CAB39L, ZCCHC8, CTCF, GTF2H5,
B4GALT3, ADNP, ZNF146, LPAR2, DPM2, SAFB, ZNF532, GABPB2, IVNS1ABP, PAAF1, LMNB1, PPP4R3A, MAPRE1, MTMR1, SAP30BP, CEBPZ, USP24, UBAP1, SIAH1, GNPDA1, NDUFS8, RAB35, CCDC149, MRPS2, ZC3HAV1L,
SACK1H, MDC1, CCNL2, EIF4E2, ISCA1, SLF2, CCT7, TMEM9B, RBM33, SFPQ, KIF18B, POLE4, SURF6, MAGEB1, GSTP1, VCP, GOLGA1, EEF2KMT, RPL28, ESD, SPOP, ASTE1, AFG3L2, BNIP1, TIMM22,
PRPF38B, ITPRIPL2, PABPC1, C1QBP, DIDO1, SMAD4, TMPO, ZNF32, DGCR8, DYRK2, THUMPD2, PYCR2, ZBTB6, NUDT15, AP1M1, KCTD1, TM9SF1, ZBED4, ATF5, BLOC1S2, RNF10, SENP6, CCDC117, ABL1, SMYD5,
MEPCE, GTPBP8, YWHAQ, FAM3C, SCAF8, MBD4, OTUD4, TRIM28, ATP5F1A, LSM14B, DBNDD2, RPL30, BLOC1S4, FBXO30, PSTK, NUTF2, ZFP37, C11orf68, NOP2, YLPM1, NMI, ARFGAP2, CCDC137, CDCA3, THUMPD1,
COG1, POLR2M, RPL3, UBQLN2, HYLS1, PSME3, LDAH, IDE, TIPIN, COQ2, PSMC3, KEAP1, SLC9A3, RBBP8, SPIN2B, MKX, PRDM11, UBE2Z, FSAF1, KMT2E, CDC42EP1, ARL14EP, SMG9, DDX28, DENND2D,
UBE3A, UBE2D3, EIF4A1, NSUN4, HAUS8, BCL2L1, MAZ, PITPNB, TVP23B, ZNF302, NSMCE3, PAIP1, LSM12, ZNF202, TRIM41, FAM174C, DOHH, MED11, IKZF4, OSGEP, SPPL2A, LUC7L2, C17orf58, MRPS22, NOL11,
ALPK2, MEX3C, BCL2L13, CNBP, ZXDA, MACROH2A1, MED16, ADI1, TYW3, HP1BP3, ABCF1, ARPP19, COPS7A, DDX20, INO80C, EGLN1, ADAT3, NSA2, NIP7, SH3BP2, SETD1B, NAA25, ERVMER34-1, DPF2, LARP7,
PRMT6, ZNF335, ADAT2, SMARCAL1, ZNF485, KAT6B, TRMT5, HOXA10, HNRNPUL1, RPL10A, TTLL4, AP5M1, MARVELD2, NOM1, ZNF827, RFFL, TMEM250, KIF2C, ADGRF1, EXOSC2, GRWD1, NCAPG, ZFR, ZSCAN5A, DNAJB12,
HOXA7, ATXN3, ZSCAN29, PRR12, GINS3, COQ9, INTS7, DYRK1B, CLPX, LAMA2, TMEM167B, CHURC1-FNTB, NFKB1, TMCO4, HNRNPU, NCAPH, RBM23, IBTK, EIF4G1, GNPAT, MARK2, TRIM59, SCO2, ZBTB33, KTI12,
PARN, ZNF784, ZBTB2, PATZ1, SH3RF1, SRMS, DESI2, ZNF41, UHRF2, TNFRSF12A, EPC2, POLR1H, WRNIP1, ZBTB40, CLTC, MTUS1, CCNA2, HNRNPF, KIFC1, MRPL49, TIMM10, INO80D, GDI2, SLC25A5, NUP62,
NAF1, EIF3K, ZNF639, ZNF688, EVA1C, ZNF354A, QRICH1, ADGRL2, POGLUT1, RPL38, FAM120A, COA6, PDSS2, WBP11, CUL1, RNF169, TRNT1, ZNF436, ZNF407, LTAP1, HOXC9, SRSF11, HSP90AB1, SLC16A9, EIF1,
TMEM69, PPAN-P2RY11, DCAF8, SMIM26, AP4M1, PRDM10, NFE2L2, MRRF, CLOCK, ZNF614, ZNF22, WDR82, KBTBD2, UBE2J1, AP5S1, TLK1, UQCRC1, RPL5, PPP3CC, HIGD2A, EIF3D, SGF29, PPCS, BUD13, MRPS16,
SF3B3, NIF3L1, HSPD1, SLC25A3, KNSTRN, CYP24A1, ERCC6L2, VPS11, SACK1G, FGD3, MRPL42, BTF3L4, CSDE1, WDR36, HECTD1, GATC, PRR22, PGAP4, CDK13, SRCAP, ZCCHC7, ZXDB, BFAR, ZNF239, UBXN4,
LIPT1, MSL2, CASD1, CTPS1, DUS3L, DCP1B, MAU2, TEN1, KAT2A, CLINT1, SP3, NUBP2, ATL3, RNF145, NAA15, MYG1, RBM18, ZNF668, TOP3A, TGFBRAP1, PUM1, CCDC102A, INO80, SP140L, SRSF6,
ZNF710, ZNF507, METTL4, SCAF1, HMGA2, RNF149, TARBP2, ENO1, GAPDH, NSD3, FOSL1, KIF5B, XBP1, RPLP1, CDK5RAP2, MED28, FOXC1, RPL7L1, SENP1, CANX, MPZ, GNAI1, STIP1, CHEK1, MIER2,
BAG6, CCDC59, ARHGAP19, ZNF280D, ALG12, ZNF653, SLC12A8, GTF2I, NUP42, HTR7, KATNBL1, DBF4, TXLNA, C11orf98, NR2C2AP, UBA2, UQCRFS1, RCC1L, FUS, RAB4A, SETD1A, IP6K2, LSM14A, MTERF4, CD320,
RPS27A, DDX56, ENOX2, ZZZ3, RAD23A, BIRC5, MYNN, AMMECR1L, FBXO28, RPLP2, ZFP91, SNF8, FOXD2, SDR42E1, CTU1, ZNF227, SINHCAF, MPDU1, SRRM2, NOL9, POLDIP3, UBXN8, CCAR1, SPNS1, TBC1D10B,
SAYSD1, HJURP, CDT1, ZC3H15, C1orf122, IL20RA, DNAJC5, YTHDF2, TMEM185B, ZNF598, FUNDC1, PCBP1, DDX3X, CAPRIN1, SCO1, KMT5B, ZBTB24, NHLRC1, RXYLT1, SPG21, CDC5L, TRAF7, GTF3C5, KRTCAP2, HSPA4,
PSMC2, GSPT1, GPX8, ZNF580, CSNK1D, RNF6, TP53, MON1A, ATE1, TNFRSF10A, EPC1, KBTBD11, XPO4, UNK, PRCC, TBK1, MRPS18B, AFMID, EID2, SETD5, CYB5D2, TMEM186, DTD1, UBE2J2, THUMPD3,
SECISBP2, C1RL, RAD23B, SMARCAD1, DTWD1, C17orf75, UBE2Q1, PTRH2, ITPKB, C3orf38, ARMCX5, ZNF830, ZNF711, ZNF700, LANCL2, FAIM, XPO7, ZNF274, B9D2, NOP16, YY1, PIP5K1A, PGAM5, YRDC, PABPC4,
PCGF1, ATXN2L, TLX3, PTER, AKAP10, RRS1, UNC50, SLC61A1, THAP12, PEX26, MMP25, YTHDF3, ZNF16, NTMT1, ZNF721, SP2, NMD3, DIS3L, UBE2M, PALB2, PUS7, RSRC2, FJX1, CFLAR, EOGT,
TSR1, AGPAT5, TCOF1, DSN1, HNRNPK, ZNF579, TOMM40L, NAT10, MTFP1, UMPS, NDC80, SHLD1, POLDIP2, COA3, HOXB4, TDP2, METTL16, FEM1B, ZSCAN22, ELP6, MCM3AP, CAPZA1, RPRD1B, ZNF749, STRIP1,
MRPS27, AURKA, CMTR2, CAV1, KANSL1, IREB2, NDUFS3, GTF3C2, TRIP12, SNUPN, RPRD2, KNOP1, RMP64, TSLIG3B, NUP205, PM20D2, KMT2D, FMC1-LUC7L2, EIF3F, KIF23, PTPN23, PITX1, ZNF783, EIF4G2, ABCE1,
MORF4L1, TCHP, UBIAD1, RPL23A, GRPEL2, TRIM27, BLTP3A, CPSF7, RNASE7, AIFM2, CHMP4C, BRPF3, RBM22, TACC2, EEF2, ZBTB35, PDCD2L, PAN3, BUB1B, SCUBE2, PAK1IP1, ICE2, CYREN, ZNF562, TTC4,
LRIF1, SNRNP40, NFKBIA, BTBD6, ZNF169, ZFPL1, YBX1, ZNF414, PPRC1, VPS37C, BRD1, ADO, RTL6, GOLPH3, YEATS4, TMEM101, PFDN1, CHCHD4, AKT1S1, GABPA, ABHD17C, CTSC, ZDHHC4, HNRNPA1, CWC25,
MRPS30, PHF12, TMED1, TMA16, DTWD2, CHST3, USP39, XIAP, ACTRT3, MRPL41, PLK1, MRM1, TRIAP1, USP32, FBXO7, INTS9, ZNF7, ENDOG, EREG, STAMBP, WDR72, DIAPH3, ADCK1, SRSF2, GTPBP4,
PLPBP, ERMARD, NDUFB4, PHF5A, SGO1, HCFC1, TACO1, SON, PIGP, GMEB1, MRPL40, ZNF282, SERPINA10, KITLG, CIAO3, CTDNEP1, NGRN, TLCD1, EMG1, C6orf136, GMEB2, SRRM1, ALG1, RAB5A, PGGT1B,
ZNF777, ARF6, NR2F1, MTHFSD, SLC25A15, SMIM20, RRP7A, POLR3B, HOXC11, COQ8B, TET3, PPWD1, MLH3, CHRAC1, DPH5, NUP155, ZFP36L2, PIAS4, TAX1BP3, TOR1A, NUP153, PUS1, MTIF2, DSCAM, DSC3,
AASDHPPT, DCAF15, KDM3B, ALKBH2, CTBP1, AEN, PIGW, PHLDA3, IL15RA, DHX35, UTP18, ZBTB21, RAN, RAVER1, MON1B, LEO1, PPIG, PANK4, FBXL3, RIN3, MEIS2, YARS2, RBM5, TFCP2, METTL1,
USP1, CHERP, ZNF787, MMACHC, TMEM87A, CKAP4, ARHGAP11A, LIN9, CDK5R1, DNAJC30, ASXL1, FBXO9, DNAAF2, DCAF1, SIAH2, CCDC174, RDH10, POLR3E, KANSL3, GLYCTK, GFER, FAAP24, GSK3A, CCT4, ARAF,
GABPB1, RAB3GAP1, PANX1, NFE2L1, DDX23, RPS4X, FXN, RIPK1, ERI2, ZKSCAN2, MAD2L1, PDHX, EXOSC6, DOT1L, VEZF1, CRKL, DEAF1, PDF, COX18, HOXB9, DEPDC1, CASC3, CCNP, PVR, PRRC2A,
TFG, USP3, SET, ZNF551, QTRT2, SLC3A2, PPP1CB, ANAPC11, NACC1, TIMM21, TTI1, H2AC11, DYNC1LI1, RPS23, LSM11, SNRNP35, CCDC124, RPP40, TRIB3, ARMC5, NUDCD2, KIF20A, SETDB1, RPL32, EIF2B5,
ZNF768, NUP50, ZNF207, PCNX4, CLCF1, TUBB, TMEM222, MCM7, STAG2, HIPK3, PAFAH1B1, CIAPIN1, PYDC1, TOPORS, QSER1, ACTL6A, RPP21, ILF3, PAFAH2, GLUL, RABL3, CMTM7, SCAND1, MRPL58, DHX15,
GEMIN6, MGME1, ZNF226, TTI2, DMAC2, MUTYH, HMG20A, CCNL1, ZFX, TAGLN, PGAM4, POLR1B, SLTM, TIMP1, CPSF2, RNASE3, GNA13, ZNF181, RIOX2, ST7L, CCNT2, MRM2, CYB561A3, TOR1AIP1, WTAP,
TOMM5, MAP3K4, KHDC1, HM13, BRD8, RBM15B, PRELID3A, RNF220, E2F8, ERGIC3, POU3F2, ZNF746, CEBPD, PRR19, TRIM13, MTRFR, URB2, CDC26, REXO1, KRT10, SRRD, CDC7, TMEM35B, MEFV, ATPSCKMT,
USP22, RNF44, DTX3L, PIGBOS1, C1orf216, ADPRH, RAB8A, POLGARF, THAP7, MMADHC, NFYC, RFX1, PUDP, SMIM3, ZCCHC10, UBE2R2, CSK, TMEM223, DIS3L2, URGCP, DHX36, GPANK1, NSRP1, PARK7, NLRX1,
MRPL50, PTPN2, LPAR1, MTPAP, POLR2D, NLRC4, ZNF343, DPP3, TMEM168, CYP20A1, SRSF4, NDUFAF4, CSE1L, SLC41A3, RPN1, GJD3, LEMD3, STK16, EHMT1, OVCA2, RNF43, MLLT1, UBE2C, CAPNS1, CUL5,
DCTN4, KIF4A, LIF, ZCCHC4, PAGR1, RBM39, KMT2B, NDUFB11, ELK4, SETMAR, RNF135, SLC35A4, PPP1R11, PPIL1, AJUBA, HMGB3, MCPH1, MRPS26, RIOK1, NUP35, RPP38, SNW1, INPP5E, PLK4, ZNF114,
SLC15A4, IFIT3, TRMT6, ELF4, PTPN9, PHC3, NELFA, CCNJ, SLC25A38, SF3A2, ALKBH4, DOLPP1, LAMTOR1, SRPRA, ACOD1, CFAP97, CHST14, ZNF444, TAOK1, NF1, TADA2B, POLR3D, SSU72, BAZ1B, TFDP1,
DERL1, IPO7, TEAD4, MED13, UBE2L3, USP19, E2F3, MVB12B, TM9SF4, TXNDC15, SEH1L, ZNF383, ZNF678, EXOSC4, ZBTB7A, LRIG3, FBXO21, ARF1, RPS26, MTO1, SNRNP70, ATXN7L2, MND1, PHAX, ZBTB14,
EI24, MSL1, ARID1B, PPP2R1A, SLC7A1, KRT23, GTF3C6, ZNF384, DPEP3, CCDC97, ESF1, USP21, LATS1, PDE4B, GDNF, XPO6, UCK2, PCBP2, CAV2, MELK, NHLRC2, FUNDC2, RBPMS, PSMD7, EHF,
HOXA11, TAF1, POM121, SRP68, TIMM8B, TMEM268, PPIA, RPL21, RPL12, EEF2K, TGFBR2, EIF3J, BORA, SZRD1, ZNF317, PARP4, AP5B1, SART3, U2AF1, RAB33B, YWHAH, NUP160, MEST, RPS24, PCIF1,
AIRIM, CDX2, INTS6, PAF1, VAPB, TTC17, SLPI, BTBD1, USP7, LETM2, CSTF3, SFXN1, COX10, ANAPC13, B3GALT6, TMEM267, LDHB, ZCCHC3, ZWINT, TCERG1, BYSL, DENR, SNX5, MED12, TERF2IP,
ZBED5, ING5, CABLES1, SLC19A1, TMEM214, EPDR1, CHTOP, SLC10A4, FBXO4, PBDC1, ELF2, BAG2, CWC22, WAC, TMED10, PRPS1L1, SH2D4A, STRN4, SNX17, THADA, ZNF584, USP25, NFXL1, TSTD2, DHX30,
TMEM177, RPAP1, MAD2L1BP, TLCD3A, RPL19, RAD21, DHX38, RBM34, PTPRA, P2RX4, RBM14-RBM4, ARHGEF39, ERCC6L, NT5DC1, CSNK2A2, MAGED1, FUT4, CRLS1, TAF4, TCF7L2, FIZ1, ZNF649, ZNF33B, CMAS, THAP11,
CARD8, IMPDH2, CCNB2, NADK, TAB1, MAPK1IP1L, ADAM21, HPS4, ATXN7, SUV39H2, LTBR, ECPAS, TIRAP, TOR3A, SBNO2, TMEM138, ADPRS, PRMT5, CENPA, NPC1L1, CISD2, SF3B4, DDX6, TDRD3, ALKBH3,
TRMT10A, EIF4B, RABIF, BCLAF1, PCID2, MRPL36, VDAC2, METTL25, UBAP2L, MTX2, SHCBP1, KRI1, HOXB5, TNRC18, CSTF1, THAP3, RCHY1, CENPN, ARID2, ASXL2, SUMO2, SRSF8, PHIP, RBM4B, RPSA,
ZMYND8, ZNF24, XPO1, FBL, SASS6, AMH, HTATIP2, UBA1, MCM6, XRN2, PRDM4, ACP2, PANK1, WDR33, MANBAL, CDCA5, RNF14, NOL12, TMEM68, GEMIN2, CEBPG, PELP1, ABT1, FUBP1, PDCD7,
TIAL1, ZBED1, SMIM44, SLC35F2, ELP3, SERPINB8, VPS72, NIFK, RNPS1, AEBP2, AK8, EIF5, SDHAF2, SMG8, CHCHD3, GYG1, USF1, PNRC2, FBXO22, MDM4, BRIX1, ATAD1, POMK, C1orf174, STRN3,
ABRAXAS2, ZNF544, GPATCH4, PEF1, CCDC86, TAF8, ANGEL2, ZFAT, MRPS34, MCUR1, MTX3, DDX47, RAB11FIP2, PPP2CA, TMEM11, VMA12, NME6, FEN1, PTGES3, THG1L, NXT1, UBE2V1, ZNF574, NRDE2, ADRM1,
FAM168B, DYRK1A, TIMM9, ZNF680, CREBZF, CREBBP, ZC3H4, TUBGCP3, CCDC12, IRX4, KBTBD4, ZNF286A, POGK, NMT1, WIZ, MCMBP, TSSC4, SLC6A6, RPL6, ZNF195, FAM169A, HEATR6, RSL1D1, TGIF1, COX19,
FAF2, TENT4A, EIF3I, ADSS2, PRMT2, COQ7, MRPL44, RLIM, HHEX, EWSR1, PBRM1, SLC25A19, TOMM20, MRPL18, ZNF628, VAV1, HPS6, MAF1, CHTF8, GPATCH3, CNIH1, ZNF518A, EIF4E, CPPED1, GGPS1,
PAXIP1, MAP2K7, KANSL2, CCT2, COX5A, ERGIC2, HTRA3, BICRAL, JADE1, EIF3E, AXIN2, CLPP, EIF3M, ZNF236, FHIP2A, NCBP3, MRPL45, PPP4R3B, ZBTB38, PRDM15, SNX9, C5orf24, MDFI, TMEM39B, MAPK6,
CENPL, ABCC5, RMDN2, TRPM2, RBM7, MAIP1, BRD4, PSMD11, LRR1, KPNB1, VPS28, PKN2, NOP56, TAF6L, TERF2, DARS1, GOSR1, WDR74, CTDSP1, DUSP3, PIGO, PDCL3, IPO9, RPL7, YAP1,
WARS2, BRF2, ZNF689, ARTN, BBIP1, F8A1, HNRNPAB, HOXB7, PHLDA1, ITPRID2, ZFP1, SMIM10L1, RPL14, GORASP2, TRIML2, SERPINH1, TUBA1C, CCT5, LRRC59, TRAF3IP2, NFKBIL1, IBA57, TET2, GTSE1, PSMG3,
GEMIN4, XRCC5, PLAGL1, SF1, RCE1, MYD88, POLR3H, DHRS4, BOD1, AHCTF1, SCAF11, SYNCRIP, CPSF6, CCT8, PUF60, WEE1, INTS10, MAML1, ZNF100, PCDH7, ZNF148, DNAJC14, SEPHS1, COPS3, KDM5C,
ANAPC1, TRIM65, CENPO, RPL17-C18orf32, ZDHHC5, NRF1, CDK16, KRT32, FAM20B, MRPS33, COQ4, PYM1, PHF23, NR1H2, LTV1, NUMA1, MTMR4, SYDE1, ST20-MTHFS, COA7, TOE1, METTL18, TANGO6, PPCDC, ATF7,
POM121C, TIMM8A, ZC3HC1, NEK10, ARID1A, ARL5A, RACK1, GTF3C4, TP53RK, RBM10, MDM2, HMGXB4, SLC43A3, FASTKD4, SMC1A, ZNF764, CRCP, VARS2, ZC3H12C, ATMIN, PTBP1, JRK, SACK1B, NFX1, RPRML,
MTA2, EIF3B, COIL, FKRP, DHX34, ANKRD40, TCP1, MLLT10, RAB22A, AIMP1, ARCN1, TNPO3, RXRB, DNMT1, HGH1, TFAP4, LZIC, ATRAID, KDELR1, NPM1, RRP36, E2F6, YJU2, CRTC1, DAND5,
PSMD14, NUCKS1, ALG3, DHRS3, ZNF561, BTN3A3, MISO1, CRADD, EIF3L, MIER3, SERBP1, MTARC1, CABP4, MRPL15, TMEM216, STT3A
